LJP006 MCF7 3H-GSK-1059615-1.11
Homo sapiens, Enrichr library LINCS L1000 Chem Pert

Set type: genes differentially expressed after treatment with a drug or compound
Resource: https://clue.io/

Up-regulated or higher (34):
HLA-DQA1, RSRP1, TWIST1, TBX3, MTUS1, FHL1, MT1E, ZNF217, CPE, DPP4, SORD, TIPARP, CCND2, RHOBTB3, SLC39A6, PTPN6, SLC2A10, ALDH1A2, TMT1A, DAB2, KIF20A, HERPUD1, CLDN3, CHN1, PEG10,
KIF14, VNN1, PRKAR2B, P4HA2, H2BC5, PSD3, PLA2G2A, TMEM176B, WIPF2

Down-regulated or lower (32):
ALOX5AP, CD59, CEACAM5, CEACAM6, CLC, CX3CL1, CXCL5, CXCL8, GEM, HOPX, IL1RN, INSIG1, JAG1, JMJD6, KCNMA1, KRT14, LMO4, MLLT11, NRN1, PHLDA1, RNASE3, S100A8, S100P, SLC2A3, SLPI,
SNAP25, SPP1, SRGN, TARBP1, TM4SF1, TUBA1A, UTP14A
